# vitamin c_mus musculus_gpl6246_gse19378

Organism: Mus musculus (genes given as human orthologs)
Source: Harmonizome dataset GEO Signatures of Differentially Expressed Genes for Small Molecules
Set type: small molecule perturbation
Association: gene-small molecule associations by differential expression of gene following small molecule perturbation
Measurement: gene expression by microarray

Increased expression (186):
ACER1, ACKR5, ACOT1, ACP5, ACP7, ADGRG1, AKR1C3, ALDH1A3, ALDH3B2, ALOX12B, ALOX15, AMT, ANKRD45, ANO9, ANXA9, AP1M2, ARG1, ARHGAP32, ARHGAP8, ARL14EPL, AS3MT, ASPRV1, ATF7IP2, ATP1B1, ATP8B1,
B3GALT2, BAIAP2L1, BCL2L14, BEX1, C14orf39, CA2, CA5B, CALML3, CAPSL, CATSPERG, CCNB1IP1, CD38, CDCP1, CEACAM1, CELF3, CERS3, CFAP70, CGN, CHI3L1, CHRNA9, CLDN4, CLDN6, CLDN7, COXFA4L3, CRYBG2,
CSTA, CTHRC1, CXCL16, CYBB, CYP11A1, DIMT1, DMRTC1B, DNAH8, DNMT3L, DPP3, DPPA2, DPPA4, DPPA5, ELF5, ELMOD1, EPGN, EPHA1, EPHX2, ESRRB, FAM169A, FOLR1, GATA2, GIPC2, GJB5, GLRX,
GPA33, GPNMB, GPR179, GPX2, GRAMD1B, GRHL2, GSDMA, GSTP1, HINT3, HLA-A, HOOK1, HSD17B2, HTRA4, IFI16, INPP5D, ITGB6, KLK11, KLK13, KLK14, KLK6, KNG1, KRT1, KRT17, KRT18, KRTDAP,
KYAT3, LCE3C, LGALS3, LGALS9, LLGL2, LRRC9, M1AP, MAGEA5P, MDK, MEP1B, MORC1, MRGPRX1, MUC1, MYL11, MYL7, MZB1, NANOG, NECTIN4, NIPAL2, NLRC4, NQO1, OR2A14, OR3A1, OR5B21, OVOL1,
PECAM1, PHF11, PIWIL2, PLBD1, PLK3, POF1B, PPIF, PPL, PROM2, PRSS22, QPCT, RAB15, RAB25, RBM47, RDH16, RPL39L, RPS4Y2, S100A14, SCNN1A, SDR9C7, SECTM1, SEPTIN1, SERPINA1, SERPINA3, SLC12A8,
SLC23A1, SLC26A9, SLC27A2, SLC38A4, SLC44A4, SLC6A1, SLC6A14, SLFN12, SOX2, SPRR1A, SPTA1, SPTBN2, STYXL2, SYNGAP1, TACSTD2, TBX20, TDRD12, TFCP2L1, TGM1, TIMM21, TLR2, TMC3, TMEM45B, TMPRSS12, TMTC2,
TPD52, TRDN, TRIM29, TSTD2, TTC39A, UTF1, VMA22, VWA3B, ZDHHC23, ZNF616, ZNF705A

Decreased expression (212):
RPL18A, DDR2, FIBIN, EMX2, ENO3, IGFBP7, ZNF551, SYPL2, TLL1, TRH, PARD6G, MRGPRX3, EIF5A2, TUBB3, SFRP4, MAOA, KATNAL1, SLIT3, MCC, EFNA3, FSTL1, TAGLN, MED4, P4HA1, ABAT,
FZD3, IGF1R, KLHDC1, COX20, MTHFD1, CCND2, SSBP2, IGHM, SLC2A6, TRPV4, FOXD1, CEMIP, CDH13, GBP6, CCDC80, BNIP3, TIMP3, FCGRT, ELF4, EMP3, LIX1L, THBS1, SELENBP1, SULF1, NUAK1,
ZC3H12C, COL5A2, AHNAK2, KDM7A, SCARA5, RNF13, CTSA, FGGY, APCDD1, LORICRIN, ZCCHC17, EPPIN, HMGA1, ANKRD1, EFHD1, FBLN5, NR1D1, TGFB2, P4HA2, FOXC1, ZNF189, LIPA, CNN1, SLC7A14, NAT8,
TAC1, ACTA2, GALNT18, IQGAP2, CDK6, SPRR2B, SERPINB1, THAP2, FBLN1, ASPN, TBC1D12, PDE8B, CALCRL, DKK3, TPM1, FBLN2, MAF, RND3, MSANTD1, CALD1, ZC3H6, ETV6, WLS, STXBP3, ACAT1,
CPNE2, PRELP, PRSS23, ANTXR1, BOC, ACTG2, BCL2, STUM, SEPTIN10, MEIS2, SOS2, EVC, PDGFRA, ST8SIA5, SVEP1, ECE1, CNN3, OGN, HES6, MPDZ, MAP2K6, SOX4, ARHGEF25, PPP3CC, HSD3B1,
GFRA2, FUT2, PSMB11, LFNG, CYP2S1, SLC41A2, P3H2, EHD3, EGR2, GZMH, LPAR4, SELENON, ACER3, MYOM1, NMNAT2, ARSB, MKX, ABCA1, PCDH18, TMEM176A, AKT3, ITGA11, PCDH19, VLDLR, SPTSSB,
CD53, VIM, CACNA2D1, RGS4, LOXL2, GPHA2, CNN2, THEM5, PXMP4, PRICKLE2, GOLIM4, CYP2J2, DZIP1L, SLC22A15, FEZ1, PDK2, ESR1, TMEM176B, AXL, LOX, NTHL1, FRZB, TCIM, USP18, LTBP1,
GML, METTL23, ZEB1, DGLUCY, MT4, NUDCD3, HEG1, NRP1, IFIT3, SCUBE3, ID4, CDH11, MYB, MMP9, PLOD1, KRTAP10-10, RNF19A, ROR1, ABCA5, NCAM1, C2orf69, SNAI2, HOXC5, POSTN, POP1,
ADAMTS9, PCDHB11, LOC100506944, DPYSL3, ADAMTS5, P3H1, PALMD, TMEM35A, RASA4, PROM1, SAMD14, NYNRIN

Study: GSE19378
Link: http://www.ncbi.nlm.nih.gov/geo/query/acc.cgi?acc=GSE19378
